# IRX2

Organism: Homo sapiens
Source: Harmonizome dataset CM4AI KOLF21J CRISPRi Gene Perturbation Atlas
Set type: gene perturbation
Association: gene-gene perturbation associations by differential expression of gene A following perturbation of gene B
Measurement: gene expression by RNA-seq

iroquois homeobox 2. IRX2 is a member of the Iroquois homeobox gene family. Members of this family appear to play multiple roles during pattern formation of vertebrate embryos.[supplied by OMIM, Apr 2004] (NCBI Entrez Gene Database, 153572)

Increased expression (227):
SIX2, TMEM151A, NCF1, CDKN2B, SLC15A5, NPSR1, APOA2, GDNF, TUBB1, RSPO3, MILR1, DNASE1L3, TRIM10, LILRA5, DNAJC5B, ADAMTS9, MS4A4E, HPCAL4, SERPINA11, CD14, PLIN1, TRIM15, ADH1A, GABRA6, CIITA,
MMP28, FAM216B, ATOH7, DIO1, CORO6, LGALS2, KLLN, PRR29, LVRN, TMEM121, S100A3, FABP12, TNFSF13, MYOM3, FAM221B, PTGER4, TDRD9, OCM2, KCNE4, CRH, RLN3, UBASH3A, GPR75, SPMAP2, EIF2S3B,
PCDHGA9, GBP6, GBP3, CAPN9, ALX4, TCERG1L, ELOVL3, MLN, ASDURF, GUCY1A1, MSANTD5, LITAFD, FAM240A, SMIM45, C20orf204, TRIM75, EZHIP, GARIN4, VXN, CPLANE2, SMLR1, APOBEC3A, APOBEC3H, AWAT1, LRIT3,
PTGDR2, LTBP2, DTHD1, OR2A1, SLC22A14, KLHL35, GJA4, PRR18, C6orf118, PIWIL1, ARMCX5-GPRASP2, FAM228A, CSAG1, CCDC42, HNF1B, IL7R, TARM1, CLDN22, CCR4, XPNPEP2, ISL2, OR56A4, TSPAN19, TCEA3, APLNR,
CCL20, CCL24, PRSS33, IFI35, MOS, TRIM7, MORC1, MYLK2, TBPL2, CMTM5, PTGDS, THTPA, BTNL3, ARR3, LMOD2, PLA1A, TTC16, MAB21L3, THBD, SVOP, AKNAD1, LOC124901449, TF, EMX2, AGAP2,
KLHL41, CXCR2, CDH17, CRYBB3, ALOX15B, STOML3, OR4M2, ASTL, CHRDL2, WNT2, SMPD1, DGAT2L6, ACADL, CD22, FXYD2, ANXA2R, METTL21C, CFI, CRTAM, CHMP1B, ERAP2, PADI1, SLX1A, IFNE, NKX6-2,
IGIP, CCDC83, RBBP8NL, GCM1, ERVV-1, LY6G6D, PLA2G2A, AMER2, CGA, SYTL4, ADAM18, CNR2, C4BPB, ZNF365, ADGRG6, FUBP1, CNOT7, BLTP3A, SEL1L, HCFC1, ANKS4B, KLHDC8A, PRR22, ZBBX, EIF1AX,
XTBD1, VPS13A, IPO4, PRR5L, BMPR1A, TTLL12, MUC20, GALK2, CHSY3, COL26A1, ELF4, PAN3, MAPRE2, EPM2AIP1, CAMK2G, STX11, MYH9, MRPL33, FST, ZNF850, ZNHIT1, LACTB, MAOA, CHRNA7, ZNF233,
RBM47, SLC4A7, TAC1, GDAP2, NMD3, BMP8A, PCDHA5, MUC19, ARHGEF25, TMCO6, LY6G5C, ADCY4, COMMD8, KCNRG, GABRA1, CNGB3, IQGAP3, PPM1E, MISFA, USB1, SAPCD2, CPN1, GTF2E1, PWWP2B, TRIP13,
RPS6KA1, HUWE1

Decreased expression (106):
ERICH6, GRIK3, PYCR2, PPP1R3D, POU5F2, CACNA1F, RNF103, NXNL2, ITGB1BP2, TMEM221, VSIG1, TMEM190, PFKFB1, ATP5MC3, SLC5A8, JAG2, CHRNA3, SDHAF3, ISY1, CBFA2T3, CPB2, ACKR3, PMEL, EBF3, OXER1,
ETV7, CRYGB, STON2, ODAD1, FLRT3, OSTN, UBXN10, PLB1, CCR3, ESR1, PHOX2A, NR1I3, THPO, PIGZ, RS1, PCDHB11, DCP1B, ICE2, CALB2, GARIN1B, PIWIL4, ALDH1L1, NDUFV1, RASSF1, CCM2,
ZBTB6, FBXO46, CACNG2, EPHA5, KDELR1, CAMKK2, APPL1, CLNK, SYT11, CHD6, ZNF697, MOSPD3, NME5, CLIP3, TAMALIN, GNG3, UHRF1, SMCR8, CST6, NTRK3, DGKB, GDI1, NUDT9, NSD3, MCF2L,
PCDHB12, ZNF865, ATP1A1, ZFP90, IGFLR1, CHST2, GCDH, ENOX1, LRRC4B, MKS1, UTP15, ZNF417, ANKS3, SORCS3, DUSP16, GPT2, THEMIS2, HAS3, TIGD1, KDM4A, SLC16A13, AP1S3, ARL1, ZNF226, LNPEP,
AFF4, BMPER, YBX3, BTBD1, ERBIN, GAL3ST1
